# Quantifying Rna-Protein Characterizes Recurrent GSE162366 7

Organism: Homo sapiens
Source: Enrichr library RNAseq Automatic GEO Signatures Human
Set type: genes differentially expressed between conditions of a GEO RNA-seq study

Up-regulated or higher (250):
ABHD10, ABLIM1, ACSL5, ACTG1, ADGRL1, AFDN, AGO2, AKAP12, ANO1, ANXA3, AP1S3, APLP2, AREG, ARHGAP29, ARL5A, BMS1, BOP1, BTG3, CACUL1, CAV2, CCT8, CD2AP, CDC42EP1, CDCP1, CENPV,
CEP170B, CEP20, CERK, CERS6, CHPF, CKB, CLDN4, CLDND1, CLU, CNN2, COL12A1, CPNE7, CPOX, CPT1A, CRABP2, CTR9, CYB5B, CYFIP2, CYP24A1, DCP2, DCXR, DMKN, DOCK9, DSC2, DSE,
DSG2, DSP, DST, DUSP5, DYNLL2, EEF2, EFR3A, EIF4A3, EIF4G2, EPAS1, EPCAM, EREG, ERI1, ERMP1, ERRFI1, ERVMER34-1, EZR, F11R, F2RL1, FAM171A1, FAM3C, FAT1, FGFR4, FKBP4, FKBP5,
FLNC, FOXK1, FOXO3, FRMD5, G3BP2, GAL, GAN, GAS6, GCAT, GLO1, GLUL, GNAI1, GORASP2, GPAM, GPC1, GRK3, GSE1, GSR, GSTO2, HAS3, HBS1L, HECTD1, HIP1R, HLA-B, HLA-C,
HNRNPA3, HOXA9, HS3ST1, HSP90AA1, HSP90AB1, HSPA1B, HSPA4L, HSPB1, HSPD1, IGFBP2, ISG15, ISOC1, ISYNA1, ITPRID2, JUP, KIAA0930, KITLG, KLHL23, KLHL36, KRT19, KRT8, LAMC2, LAPTM4B, LLGL2, LMNB2,
LPAR3, LRBA, LRP3, LSR, MAGEB2, MAP7, MAPK13, MCC, MDN1, MEST, METTL8, MEX3D, MLXIP, MORC4, MOSPD1, MSI2, MT-CO2, MT-CO3, MT-ND3, MTRNR2L12, MTUS1, MYC, MYEOV, MYH9, MYO1D,
MYO5B, MYO5C, MYO6, NLN, NLRP2, NMU, NOLC1, NPM3, NR2F2, NTSR1, NUCLEOLIN, NUP210, NXN, ODC1, P4HB, PABIR2, PALD1, PALLD, PAM, PAPOLA, PATJ, PCBD1, PCDH7, PDE4B, PDLIM5,
PDP1, PHACTR2, PIP4K2A, PKP4, PLIN3, POLRMT, PPA1, PPAT, PPIG, PRKACB, PRMT5, PTK7, PYCR1, RAB11FIP1, RAB31, RAB3B, RAC3, RAP2B, RHOB, RNF141, RPL36AL, RPL9, RPS6KB1, SACK1H, SAPCD2,
SAT1, SCARA3, SEL1L3, SETD7, SETX, SFN, SGMS2, SGPL1, SH3RF1, SHTN1, SLC16A3, SLC25A39, SMCHD1, SOD2, SORL1, SOX4, SOX9, SPOPL, STARD7, STK39, STMN3, SYT1, TBC1D30, TBCD, TCF25,
TCF3, TGIF1, TLE3, TLK1, TMED10, TMEM200A, TMEM64, TNFRSF10D, TNIK, TNS4, TRIB1, TSPAN5, TUBB2A, UBC, VCAN, VTI1A, WDHD1, WDR45B, WNT16, WWC1, XRCC6, YES1, YWHAH, YWHAZ, ZCCHC14

Down-regulated or lower (250):
AC027612.6, ACY1, ADCY6, ADD3, ADGRG1, AFAP1, AGRN, AHR, AKR1B1, AKT3, ALDH1A3, AMIGO2, AMOTL1, AMOTL2, ANKRD50, AP1M1, ARHGEF2, ARL4C, ARPC3, ARSJ, ATP8B2, AXL, B3GNT7, BACE1, BACE2,
BCAR3, BPNT2, BTBD3, BTG1, CCDC9B, CCPG1, CD59, CD96, CDH13, CEMIP, CEMIP2, CENPB, CENPH, CEP164, CHML, CLIC4, CLMP, COL6A1, COL9A3, CRIM1, CRTAP, CRYBG1, CSPG4, CTSC, DCPS,
DDIT4, DDR2, DENND4B, DNM1, DOCK4, DPYD, DPYSL3, DUSP4, DUXAP9, DYNC2H1, EDEM1, EMP1, ENSA, EPHA2, ERAP1, ERBB3, ETS1, ETV4, F2R, FADS1, FIBP, FKBP10, FLNB, FMN1, FMNL3,
FOSL1, FRMD4A, FZD1, GAPDH, GLIS3, GNE, GNG12, GPR153, GPRC5A, GRAMD1B, HAUS6, HDGF, HEG1, HSPA1A, IGF2BP1, IL6ST, INPP4B, IRAK1, IRS2, ITGA3, ITGB8, JAM3, KIAA1549, KIAA1549L, KIF3C,
KIRREL1, KLF5, KRT80, KRT81, KYNU, L1CAM, LAMA4, LAMA5, LAMB1, LAMC1, LIMCH1, LMNA, LOXL2, LOXL3, LOXL4, LRATD2, LRIG3, LY6K, MAGEA4, MAP1B, MCAM, MCL1, MDFIC, MICALL1, MITF,
MLH1, MLLT11, MOCOS, MOSMO, MPRIP, MRE11, MSH3, MX2, NBPF15, NCOR1, NDUFS2, NEDD4L, NES, NETO2, NF1, NFIX, NIBAN1, NIBAN2, NIPAL3, NOL6, NOTCH2NLA, NPAS2, NR3C1, NREP, NRP1,
NRP2, NUCB1, OAF, OBSL1, ORAI2, PCOLCE, PDCD4, PEA15, PHF14, PHGDH, PHLDB1, PI4KB, PKM, PLAT, PLIN2, PLOD3, PLTP, PMP22, PRAME, PREX1, PRICKLE1, PRKD3, PRMT6, PRSS23, PRXL2A,
PSAT1, PTGES, PYGB, QKI, RASA1, RASSF8, RP11-382A20.3, RPP25, RPS14, RPS6, S100A11, S100A16, S100A4, SCAMP3, SEMA3A, SEMA3B, SERPINE2, SH2B3, SH3BGRL3, SH3PXD2A, SKIC3, SLC20A1, SLC25A13, SLC25A44, SLC26A2,
SLC39A1, SLC43A3, SLC71A1, SLC7A5, SLX1A, SMAD6, SMARCA2, SMOX, SPRY2, SPTBN2, SRPRA, SRPX, SSR2, ST3GAL4, STAT5B, STK10, STOM, SULF2, SYDE1, TAGLN2, TARS2, TBL1X, TENM3, TFAP2C, TFE3,
TGFA, TGFBR2, TGM2, TGOLN2, THBS1, TIMP3, TINAGL1, TMX4, TNS2, TOP2A, TRHDE, TRIM44, TRMT6, UBBP4, WDR83OS, WNK4, WWTR1, XPOT, ZBTB38, ZCCHC24, ZEB1, ZFP36L2, ZFPM2, ZMYND8, ZNF512B

Study: GSE162366
